# Pten PTEN F341V mouse GSE64303 sample 2252

Organism: Mus musculus
Source: Enrichr library Gene Perturbations from GEO
Set type: genes differentially expressed after knockdown, knockout, mutation or overexpression of the named gene
Resource: http://www.ncbi.nlm.nih.gov/geo/

Up-regulated or higher (368):
Col13a1, Spon1, Reep6, Lcn2, Arhgap8, Wfdc18, Saa2, Ubd, Ctsr, Ldb3, Lipa, Cck, Thrsp, Ifit1bl1, Glycam1, Lrrc36, Gipc2, Hc, Ifit3, Hmox1, Ttc39a, Egflam, Acot13, Mtmr7, Fgb,
Pisd, Akr1b8, Calhm6, Fam25a, 5930427L02Rik, Col3a1, Garnl3, Aldh1a1, C2cd4b, Ppp1r3e, C2, Tnfrsf25, Rasef, Pigr, Foxi1, Elapor1, Igh-VJ558, Ano1, Hhipl2, D1Ertd564e, Sh3bgrl2, Col6a3, Mfap4, Cdo1, Marveld2,
Entpd3, Pygl, Sbsn, Tppp, Dmbt1, D130037M23Rik, Lipm, Ifit1, Plekha6, Pdk4, Pla1a, Slc37a2, Abi3bp, Ms4a4d, Slc25a33, Ighg1, Tmem254, Cystm1, Pcdha2, Clec4n, Crabp2, Slc35f3, Esrrg, Ccdc162, Ms4a6c,
Slitrk4, Igsf5, Fgg, Mup7, Lao1, Wfdc3, Col1a2, Csn2, Cyp2d22, Ly6d, Ttc6, Coro2b, Cited1, Arg1, Dpep1, Gstt2, Pwwp3b, Dmkn, Creb3l1, Cxcl13, Muc1, Srpx2, Timd2, Spns2, Cracdl,
Btn1a1, Iigp1, Dkkl1, Cd5l, Lipo1, Apobr, Capsl, Cmbl, Fut9, D3Ertd108e, H2bc22, Srpx, Mcoln2, Cep83os, Slc16a12, Mal2, Tmprss4, Lox, Plac9, Krt8, Lyzl4, Scn7a, Nav3, Hdac8, H2bc13,
Aox1, Ear12, Ca6, Npas2, 1700012B07Rik, Lrrc15, Bcl2l15, Siglech, Fap, Lbx1, Ggact, Cldn4, Hilpda, Ckmt1, Lrrc26, H3c15, Sdr42e1, Atp1a2, Vsig4, Krt7, Rtp4, Cyb561, Fam174b, Folr1, Ltf,
Slc28a3, Tnfrsf17, Csn1s1, Ecm1, Pla2g2e, Gpr15lg, Pamr1, Aldoc, Lbp, Cyp24a1, 5730458M16Rik, Gpat3, Slc1a1, H2ac18, Cdh11, Prom1, Nrap, Tfec, Slc16a14, Clec3b, Klk11, Bik, Tcstv6a, Trp53inp2, Pdgfra,
Ttpa, Apof, Plet1, Foxa1, Echdc3, Sectm1a, Clec5a, Wap, H3c14, H2-Q2, H4c2, Rhov, Ca2, Csprs, Ang, Ak8, LOC100041885, LOC102635290, Zfta, Ddx60, Ahnak2, Scnn1g, Hey1, Cidea, Tph1,
Nqo1, Cxcr3, Gadd45g, Apol7a, Lrrc4, Stc2, 2210411A11Rik, Il10, Lypd8l, Adamdec1, Upk3a, Hpse, Lrrc34, Tjp3, Elf5, Abhd14b, Atp6v1b1, Kcnt2, Nckap5, Clic6, Gmfb, Chi3l1, Csn3, Cldn7, Gadd45a,
Phyhd1, G530011O06Rik, Pon3, Bdh1, Dusp4, Cryba4, Cd55, Mybph, Mela, Fpr1, Apod, Mpi, Ms4a4b, Nr3c2, Ceacam10, Lrg1, Hpgds, Atp2c2, Cfd, Lalba, G0s2, Ccr5, Ms4a8a, Ccdc80, LOC664787,
Ifi27l2a, Pik3c2g, Slc22a4, Ear2, AW987390, Fam167b, Ccl20, Me1, Mctp2, Gclc, Slc34a2, Chrdl2, Cyp2f2, Efemp1, Duoxa1, Cd300ld, Itgbl1, Muc15, Mfap5, Mid1, Papln, LOC100503923, Slc22a29, Ocln, Gdf15,
C920006O11Rik, Islr, Csn1s2a, Muc4, Chdh, Cxcl15, Bicc1, Mmp3, Scd1, Krt18, Tppp3, Tlcd4, Meltf, Rpl39l, Jchain, Tspan1, Rhpn2, Krt19, Spp1, Lama2, H6pd, Sowahb, Slc45a3, Slc38a6, Abca8a,
Tmc4, Col8a1, Rasgef1c, Ighg, Cdc50b, Adgre4, Hp, Pde9a, Pgap4, Ctsk, Cdhr1, Zfyve21, Gm15417, Amtn, Gm13889, Thbs2, Mmp11, Hpcal4, Prlr, Fam110a, Cpxm1, H4c8, AI594671, Cox7a1, Il22ra2,
Lum, Ido1, AW112010, BC016548, S100a8, Cela1, Cct6b, Uaca, Arg2, 6030422H21Rik, Il33, Cthrc1, Olfm4, Kcnk5, Anxa8, Tc2n, E330020D12Rik, Inmt, Myo5c, Cel, Rtn2, Ptx3, Cilp, Adipoq, H2bc4,
Ctsf, Cp, Cldn3, Unc5cl, Atp12a, Tmprss13, H4c3, Kcnk1, Aqp5, Saa1, Nupr1, Sec16b, Tmprss2, Rassf6, Mmp12, Cpeb1, S100a9, Kcnn4

Down-regulated or lower (232):
2310050P20Rik, 2810037O22Rik, 2810427A07Rik, 5730409N24Rik, 5730507C01Rik, 5830453J16Rik, 9630010G10Rik, Actg2, Actr3b, Adamts18, Adamts20, Adamts9, Adgrg2, Akap19, Aldh1a7, Alox12e, Apol7c, Arsj, Arxes1, Aurkb, B930012P20Rik, Bach2, BC035044, Bcam, Bcl11b,
Bdnf, C130057M05Rik, C730034F03Rik, Cavin2, Ccl12, Ccl17, Ccl3, Ccna2, Ccnb1, Ccnd2, Ccne2, Ccr1, Ccr2, Cd163, Cd209a, Cd209b, Cd209c, Cd209d, Cd209e, Cd38, Cd74, Cd93, Cdc25c, Cdca8, Cdh2,
Cdk1, Cenpe, Cenph, Chst9, Ckap2, Clec2g, Clec2i, Clec4b1, Clec7a, Cnn1, Col14a1, Col4a1, Col7a1, Cpa6, Crispld1, Crispld2, Crlf1, Cth, Ctnnd2, Ctse, Cttnbp2, Cyp2j6, D17H6S56E-5, D8Ertd56e, Dapk2,
Dctd, Ddx43, Defb1, Depdc1a, Dscc1, E2f7, Ect2, Elovl4, Etv5, Fam199x, Fam89a, Fbxo32, Flna, Frem2, Fst, Gapdh, Gjb3, Gls2, Gm19710, Gm19966, GM20265, Gm2897, Gm3373, Gm4354, Gnai1,
H2-Aa, H2-Ab1, H2-DMa, H2-DMb1, H2-Eb1, H2ac23, H2az1, Has2, Hirip3, Hmgb1, Hmgb2, Hmgn2-ps1, Hunk, Id4, Idi1, Ier5, Igfbp2, Igfbp3, Irag1, Irx4, Kcnj13, Kif11, Kif18b, Kif22, Kif4,
Knl1, Kntc1, Krt15, Krt23, Krt5, Lamp5, Large2, Lgals7, Lgr6, Lmo1, LOC100038947, Lrch2, Lrfn5, Ltb4r2, Ly75, M1ap, Mad2l1, Marcksl1, Mcm2, Mcm4, Mcm5, Mcm6, Mcm7, Melk, Mgl2,
Mir100hg, Mki67, Mmp9, Moxd1, Ms4a4c, Myl9, Ncapg, Ndp, Nuf2, Olfm1, Pappa, Pbk, Pcsk6, Pdpn, Pfn1, Phldb2, Pla2g2d, Pla2g7, Plbd1, Pole, Prc1, Prr11, Psat1, Pstpip1, Ptger2,
Pthlh, Rad51ap1, Rad51b, Rai2, Rbp1, Rbpms, Rnase1, Rnase2a, Rnase6, Rps9, Rrm2, Rspo1, Sbspon, Cd36, Serpinb11, Serpinb6b, Serpinh1, Sgo1, Shcbp1, Slc12a5, Slc38a5, Slc6a15, Slc7a5, Slfn3, Slfn4,
Smpdl3b, Sostdc1, Spsb4, St8sia6, Stap1, Stil, Stmn1, Strip2, Tagln, Tcf7, Tecr, Tes, Tex36, Tgfb1i1, Thbd, Them5, Tk1, Tmem123, Tnfrsf11b, Tnfsf9, Trim59, Trpv6, Tubb5, Ube2d1, Uhrf1,
Vcan, Vsnl1, Vwa1, Wfdc17, Rad51, Zcchc18, Zwilch

Study: GSE64303
